Set: Notch1 Reciprocal Secretomes N1Icd GSE72404 1
Species: Homo sapiens
Database: Enrichr library RNAseq Automatic GEO Signatures Human
Study: GSE72404
Set type: genes differentially expressed between conditions of a GEO RNA-seq study

Up-regulated or higher (250):
PDE3A, CDKN2B, MPRIP, CCN2, VGLL4, ITGA11, TGFB2, TNFAIP1, ERFE, S1PR3, KCNK6, MB21D2, UACA, CYGB, EBF1, DAAM2, TRPC4, PYGL, NOTCH3, SERINC5, TAP1, PDGFRB, ACTA2, CYTH3, ENTPD7,
ADAMTS5, EFNB2, LAMB1, EDNRA, EPS8, DSP, NOTCH2, NNMT, THBS2, FSTL1, DBNDD2, RASAL2, LMOD1, KCTD20, KRT18, DEPP1, DENND5A, OR51E1, MCAM, C1orf198, HMCN1, LRRC32, INPP5A, SDC2, GBX2,
CSPG4, FLT1, CERKL, ATXN1, TBC1D2B, B3GNT2, NTN4, TMEM47, ENTPD1, ITGA4, SEMA5A, FHL1, UNC5B, ZEB2, ADAM19, SLC29A1, DAB2IP, TMEM131L, ARHGEF17, IGFBP7, FRMD8, LURAP1L, PDLIM3, TANC1, GJA4,
SYNM, ITGA1, HSPB8, PLPPR4, SH3RF1, KLHL23, TNFAIP6, CCSAP, ADAMTS4, CCDC80, ANKRD1, FAM171A1, NUAK1, RGS16, KIT, PEAK1, ZNF532, EPB41L1, LAMA4, JPH2, SYTL2, CALHM5, CAB39L, PHLDB2, CACNA1H,
GUCY1B1, ARHGAP24, AFAP1L2, TNS1, CRYAB, HSPA2, HAPLN3, FN1, MAP3K1, CSRP2, HBEGF, STOM, HEYL, OLFML2A, TSPAN15, KLF9, PLXDC1, LHFPL2, CNN3, ENAH, HTRA1, OLFM2, FHL3, TES, FOXC2,
ID4, LGMN, FBXO32, SGK1, GBP1, ETV6, PMP22, PTGFRN, CNNM2, CDH11, LMCD1, IVNS1ABP, CALD1, FERMT2, RNF152, STK38L, SSBP3, PLXND1, AC093724.2, KDM5B, ETS1, SASH1, IFFO2, VGLL3, VSTM4,
ARHGEF9, TRIM22, POSTN, ARHGEF7, SUSD6, GRB10, ANGPTL2, BMP1, CHST3, AMOTL1, GUCY1A1, GCNT4, ENC1, TDG, MYO1D, NMNAT2, NLRP1, MYO1E, TRIB2, PRKAB2, KCTD10, RAB15, FBLIM1, SEPTIN8, TP53INP2,
MLXIP, FAR2, YPEL2, SNAI2, PRSS23, PKNOX2, CCDC3, COL18A1, ARHGAP26, GPR155, RFLNB, EMILIN2, TSC22D3, PPP1R12B, ADAM12, ABTB3, IL1RAP, DUSP1, ABCC9, ST7, HTRA3, SEPTIN5, JAG1, ADAMTS2, HIVEP1,
ITGA3, INKA2, ADAMTS15, MYH11, HEY1, RGS4, PLSCR4, SPRY1, PDE10A, GUCY1A2, SGPL1, SPRY4, STARD4, KLHDC8B, RASSF3, SULF1, BGN, LOXL3, SLC8A1, SPARC, PHF20, SEPTIN6, LZTS1, MOCS1, CNN1,
NREP, PLPP1, ADORA2B, FMOD, SLC6A1, COL14A1, ADGRA2, PCDH1, GPR183, MMP16, ESAM, COBLL1, SLC1A4, KCNE4, KAZN, DYRK2, RBM24, PDGFA, FNIP2, TUFT1, RAB31, PRSS35, NRK, NEURL1B, ANK1

Down-regulated or lower (250):
ABCC4, ACO1, ADGRA3, ADM, ADPGK, AKR1B1, AMPD3, ANLN, ANPEP, ARHGAP11A, ARHGEF28, ASPM, ATAD2, AURKA, BDKRB1, BDKRB2, BIRC5, BMP2, BRCA1, BRIP1, BUB1, C1QTNF1, C1R, C1S, C2CD2,
C3, CADM1, CASP4, CCN4, CCNA2, CCNB1, CCNB2, CCND1, CD44, CD68, CD82, CDC6, CDCA7L, CDCP1, CEMIP, CENPE, CENPF, CENPN, CEP55, CHAC1, CHN1, CIP2A, CKAP2L, CKS1B, CKS2,
CLDN1, CLMP, CLU, COLEC10, CREB3L2, CSGALNACT1, CTSB, CTSK, CXCL8, DEPDC1, DHFR, DLL4, DNAH5, DNMBP, DNMT1, DPP4, DTL, DUSP6, E2F1, E2F7, EGFR, EIF2AK1, ELFN2, EPB41L3, EPHB2,
EREG, ETS2, ETV4, F3, FAM107B, FAM167A, FAM20C, FANCI, FEN1, FHOD3, FOXF1, FST, FTH1, GALNT5, GINS1, GINS4, GM2A, GPR68, GREM1, H2AZ1, H6PD, HAS2, HELLS, HGF, HJURP,
HMGA1, HMGA2, HMGB2, HMGN2, HPS3, IGF2, IL11, IL6, INSYN2B, IRAK2, ITGA2, ITGA6, KCNMA1, KIF11, KIF14, KIF23, KIF2C, KNL1, LMNB1, LPAR1, LPXN, LRRC15, LRRC17, LRRC8C, MAD2L1,
MCM2, MCM4, MCM6, MCM7, MELK, MET, MFSD2B, MGAT5, MGLL, MGST1, MMP1, MMP3, MT2A, MXRA5, MYBL1, NAMPT, NCAPG, NCAPG2, NCEH1, NEMP1, NETO2, NFE2L3, NQO1, NRG1, NRIP3,
NSD2, NT5E, NTM, ODC1, OLFML3, PAICS, PARP1, PCNA, PCOLCE, PDE4B, PDGFC, PDGFRA, PDIA4, PEG10, PLAT, PLAU, PLK4, PLPP3, POU2F2, PRC1, PRR11, PSG4, PTGS1, PTGS2, RAB3B,
RAC2, RACGAP1, RASGRF2, RBL1, RIPOR3, RPL22L1, RRM1, RRM2, S100A13, S100A6, SCARA3, SDC4, SEMA3A, SEMA3C, SEMA6D, SERPINB2, SERPINB7, SFRP1, SH3BP4, SHC3, SHCBP1, SIM2, SLC11A2, SLC20A1, SLC22A4,
SLC35D1, SLC38A1, SLC39A14, SLC7A2, SLFN11, SMC2, SMC4, SMOC1, SOD2, SOX9, SPOCK1, SPRY2, SSTR1, STAMBPL1, STC1, STEAP3, SVIL, TACC3, TBX3, TCF19, TENT5C, TFPI2, TGM2, THSD4, TM4SF1,
TMEM158, TMEM200A, TMPO, TMTC1, TNFRSF11B, TOP2A, TOR4A, TPBG, TPP1, TPX2, TRIM25, TRIP13, TRPA1, TXNRD1, TYMS, UHRF1, UXS1, VAT1L, VEGFA, VEGFC, VEPH1, VWA5A, WDHD1, WLS, ZWINT
